Organism: Homo sapiens
Source: Enrichr library LINCS L1000 Chem Pert
Set type: genes differentially expressed after treatment with a drug or compound
Resource: https://clue.io/

Up-regulated or higher (80):
- ADH5 (alcohol dehydrogenase 5 (class III), chi polypeptide)
- AKAP13 (A-kinase anchoring protein 13)
- ALDH3A2 (aldehyde dehydrogenase 3 family member A2)
- ALDOC (aldolase, fructose-bisphosphate C)
- APMAP (adipocyte plasma membrane associated protein)
- APOC4 (apolipoprotein C4)
- APOD (apolipoprotein D)
- APOE (apolipoprotein E)
- ARL6IP1 (ARL6 interacting reticulophagy regulator 1)
- ASB4 (ankyrin repeat and SOCS box containing 4)
- ASGR2 (asialoglycoprotein receptor 2)
- ASH1L (ASH1 like histone lysine methyltransferase)
- ATXN10 (ataxin 10)
- AURKA (aurora kinase A)
- B4GALT7 (beta-1,4-galactosyltransferase 7)
- BAHCC1 (BAH domain and coiled-coil containing 1)
- BNC2 (basonuclin zinc finger protein 2)
- BOLA1 (bolA family member 1)
- BRCA2 (BRCA2 DNA repair associated)
- C5 (complement C5)
- CACNA1I (calcium voltage-gated channel subunit alpha1 I)
- CACNG4 (calcium voltage-gated channel auxiliary subunit gamma 4)
- CACNG5 (calcium voltage-gated channel auxiliary subunit gamma 5)
- CASKIN2 (CASK interacting protein 2)
- CAST (calpastatin)
- CCL25 (C-C motif chemokine ligand 25)
- CD3G (CD3 gamma subunit of T-cell receptor complex)
- CD81 (CD81 molecule)
- CDC14B (cell division cycle 14B)
- CDK13 (cyclin dependent kinase 13)
- CLN3 (CLN3 lysosomal/endosomal transmembrane protein, battenin)
- CMAS (cytidine monophosphate N-acetylneuraminic acid synthetase)
- COPZ1 (coat protein complex I subunit zeta 1)
- CORO1A (coronin 1A)
- DICER1 (dicer 1, ribonuclease III)
- DOCK9 (dedicator of cytokinesis 9)
- DYRK1B (dual specificity tyrosine phosphorylation regulated kinase 1B)
- EID1 (EP300 interacting inhibitor of differentiation 1)
- ELF5 (E74 like ETS transcription factor 5)
- ENPP1 (ectonucleotide pyrophosphatase/phosphodiesterase 1)
- EP300 (EP300 lysine acetyltransferase)
- ESR1 (estrogen receptor 1)
- FAM184A (family with sequence similarity 184 member A)
- FOXC2 (forkhead box C2)
- GAR1 (GAR1 ribonucleoprotein)
- GARRE1 (granule associated Rac and RHOG effector 1)
- GTF2E2 (general transcription factor IIE subunit 2)
- GZMK (granzyme K)
- HLA-DRA (major histocompatibility complex, class II, DR alpha)
- HNRNPA3 (heterogeneous nuclear ribonucleoprotein A3)
- HOMER2 (homer scaffold protein 2)
- HSP90B1 (heat shock protein 90 beta family member 1)
- HSPH1 (heat shock protein family H (Hsp110) member 1)
- IER3 (immediate early response 3)
- KLF15 (KLF transcription factor 15)
- KLK13 (kallikrein related peptidase 13)
- MELK (maternal embryonic leucine zipper kinase)
- MIIP (migration and invasion inhibitory protein)
- MSX1 (msh homeobox 1)
- NPR2 (natriuretic peptide receptor 2)
- NR0B1 (nuclear receptor subfamily 0 group B member 1)
- NR0B2 (nuclear receptor subfamily 0 group B member 2)
- NR3C1 (nuclear receptor subfamily 3 group C member 1)
- NR4A3 (nuclear receptor subfamily 4 group A member 3)
- OGT (O-linked N-acetylglucosamine (GlcNAc) transferase)
- OXA1L (OXA1L mitochondrial inner membrane insertase)
- PGGT1B (protein geranylgeranyltransferase type I subunit beta)
- PHC1 (polyhomeotic homolog 1)
- PTPRF (protein tyrosine phosphatase receptor type F)
- PYCR1 (pyrroline-5-carboxylate reductase 1)
- RAB27A (RAB27A, member RAS oncogene family)
- SPEN (spen family transcriptional repressor)
- TGFB2 (transforming growth factor beta 2)
- TMEM230 (transmembrane protein 230)
- TMEM97 (transmembrane protein 97)
- TRAM2 (translocation associated membrane protein 2)
- UBQLN2 (ubiquilin 2)
- ZKSCAN5 (zinc finger with KRAB and SCAN domains 5)
- ZNF512B (zinc finger protein 512B)
- ZNF586 (zinc finger protein 586)

Down-regulated or lower (64):
ACTG1 ADA ALOX5 ALOX5AP AP3S2 BABAM2 BHMT2 BMP3 C2orf68 C2orf72 CACNA1D CACTIN CACYBP CALM1 CCL11 CCL19 CCND3 CCT8L2 CCZ1 CD320 CD44 CD84 CD8B CDC45 CDK7
CENPC CHEK2 CLCN4 COL6A2 COMT CPNE6 CPOX CYLC1 DENR DEPDC5 DTNA EEF1D EFR3B EML3 FBLN1 FGFR2 GATA2 GRN HAVCR1 HBB HLA-DRB6 HNRNPH2 ILK ITGB5 ITIH3
KIF14 LST1 MLN NCK2 NCOA3 NGRN NRF1 PCMT1 PRKCD SGCB UGDH ZDHHC11 ZNF79 ZNF862

Gene list: CPC006 NCIH1836 6H-cay10618-10.0
